benzene
Homo sapiens, Harmonizome dataset LINCS L1000 CMAP Chemical Perturbation Consensus Signatures

A six-carbon aromatic annulene in which each carbon atom donates one of its two 2p electrons into a delocalised pi system. A toxic, flammable liquid byproduct of coal distillation, it is used as an industrial solvent. Benzene is a carcinogen that also damages bone marrow and the central nervous system. (Chemical Entities of Biological Interest Ontology, CHEBI_16716)

Set type: small molecule perturbation
Association: gene-small molecule associations by differential expression of gene following small molecule perturbation
Measurement: gene expression by L1000 assay

Increased expression (1):
TRAPPC3

Decreased expression (1):
PCNA
